# BRD-A56020723_CA-074-Me_PC3_24.0_h_10.0_um

Organism: Homo sapiens
Source: Harmonizome dataset LINCS L1000 CMAP Signatures of Differentially Expressed Genes for Small Molecules
Set type: small molecule perturbation
Association: gene-small molecule associations by differential expression of gene following small molecule perturbation
Measurement: gene expression by L1000 assay

Increased expression (70):
1060P11.3, ABCB6, ABHD4, AKR1B10, AKR1C1, AKR1C2, AKR1C3, ALDH3A1, AQP3, ASNS, ATP1A2, CALML5, CTH, CTSL, CXCL8, CYP1B1, DDIT4, DHRS2, DHRS7, GCLC, GCLM, GPC1, GPM6B, GPX2, GSR,
GSTA4, GULP1, HMOX1, HSPA1A, HSPA4L, HSPB8, IL1R2, IMPA2, ITM2A, KRT10, KRT16, KYNU, LCN2, MAFB, ME1, MFAP3L, MLLT11, NAMPT, NLGN4X, NQO1, NR0B1, P3H2, PEG3, PGD, PI3,
PIR, RCHY1, RHCG, S100A12, S100A7, S100P, SFN, SHQ1, SLC7A11, SLC7A5, SORD, SPRR1A, SPRR2B, STAR, THBD, TNFAIP6, TOB1, TRIM16, TXNRD1, UGDH

Decreased expression (46):
ADH1B, AKR7A3, C3, CAPG, CD9, CLDN3, CXCL10, DEPP1, DKK3, DUSP4, EFEMP1, ENPP2, FABP4, FAM3C, FARP1, GABRP, HLA-A, HLA-B, HLA-C, HLA-DQA1, HLA-DQB1, HLA-E, HLA-F, HLA-G, HOXB2,
HPGD, IDO1, IGHM, LGALS1, LMO3, LRIG1, MOXD1, MYB, OXTR, PAFAH1B1, PCP4, PLEKHJ1, POSTN, PRSS2, RGS2, SDC4, THBS1, TMSB15B, TUBA1A, VTCN1, WEE1
